Gene list: MYCN
Species: Homo sapiens
Database: Harmonizome dataset CM4AI KOLF21J CRISPRi Gene Perturbation Atlas
Description: v-myc avian myelocytomatosis viral oncogene neuroblastoma derived homolog. This gene is a member of the MYC family and encodes a protein with a basic helix-loop-helix (bHLH) domain. This protein is located in the nucleus and must dimerize with another bHLH protein in order to bind DNA. Amplification of this gene is associated with a variety of tumors, most notably neuroblastomas. Multiple alternatively spliced transcript variants encoding different isoforms have been found for this gene. [provided by RefSeq, Jun 2014] (NCBI Entrez Gene Database, 4613)
Set type: gene perturbation
Association: gene-gene perturbation associations by differential expression of gene A following perturbation of gene B
Measurement: gene expression by RNA-seq

Increased expression (226):
MAGEB1, TMEM176A, EPPIN, EPB42, KCNJ9, SSTR5, LIM2, TRIM74, UBE2U, TRPV2, CD1C, CELF6, ZSCAN5B, PCDHB12, SLC35D3, IZUMO4, ATP13A5, FRMD7, PRB1, WEE2, ZACN, NAPSA, NCKAP1L, DRP2, MYO16,
TSHZ1, LDHC, STEAP4, FAM161B, BTBD18, PODN, SPDEF, MEIG1, TRPC5OS, TAS2R13, HBD, GNAT1, FBXW4, MEIKIN, NEUROG2, DLL4, SPINK14, RFX6, SETSIP, WWC1, RBP4, TEX101, CSNK2A2IP, CCDC190, AJM1,
CBLIF, TMEM275, CFAP65, SQOR, PHF24, ERVW-1, GIPC3, H2BC3, DUSP29, GARIN1A, CIMAP1A, TEKTL1, SPDYE8, TBC1D3I, C17orf113, SMIM35, MINDY4B, CCDC197, CATSPERZ, PCDHGA9, ACER1, MS4A13, S100G, SPDYC, CFAP45,
TFEC, TLR6, LOC124901872, ANXA13, HPR, PGA3, IL1R2, IL1R1, RD3, PKD2L1, IQCF1, SPATA22, LY6H, RNF186, ZNF683, TIMD4, SAMD15, MAG, PRR23A, PTPN20, CST1, SCNN1B, OXGR1, SIGLEC16, MRLN,
GAB4, KCNK7, GNA15, FNDC1, GPR62, NCR3, ACSBG2, ITGBL1, BCL2L15, GAL3ST2, PCDHGB4, HSD17B13, KLK2, SHISA8, VWA3B, ALDH3B2, KISS1, CLEC4E, CLEC4D, TNP1, P2RX2, HPX, ADAM2, RAD21L1, CYSLTR1,
KRT222, CXCR6, AQP7, SST, KCNS1, CEACAM16, PSG6, THEM5, SLC18A3, GALNTL5, NAT16, CETP, MOS, TMEM156, TMPRSS15, TGM4, OR52N4, CFI, MMP10, ART1, OR51I2, CEACAM20, LANCL3, FRMPD2, CNGB1,
SLITRK1, TOPAZ1, TRIM29, IHH, NKX6-1, HEMGN, PHGR1, ADGRF4, MEPE, MT1M, LST1, GPN3, CLDN23, FOSB, CCDC83, EGLN2, CCDC60, CCND3, SF3B3, WRAP73, HYPK, SLC22A3, TOMM34, PPARGC1A, TBCEL,
ODF2, COPS7A, H3C7, TOX3, HNMT, MYLK2, APOBEC3A, MDFIC, NKX3-1, LHFPL2, ETNPPL, PPP1R3C, RPS6KA3, FIBP, TMEM86A, DDX24, ICA1L, DORIP1, MARS1, OXR1, RFLNB, SLC25A13, BET1, HSF5, DNAAF1,
AADACL3, CIPC, PBK, ASCC2, HLA-DQB1, CCDC136, POC1B-DUSP6, TLN2, ANKMY1, DYNC2H1, CLSTN3, TRIT1, SENP5, PUM2, NUMBL, PCDHB4, N4BP3, COL6A2, ERBB2, DNPEP, RELL1, EIF2B2, NRAS, WRN, SNAPC3,
PSMB6

Decreased expression (123):
- CD86 (CD86 molecule)
- ARHGAP28 (Rho GTPase activating protein 28)
- PADI1 (peptidyl arginine deiminase 1)
- LIN52 (lin-52 DREAM MuvB core complex component)
- SPATS1 (spermatogenesis associated serine rich 1)
- PLXNA3 (plexin A3)
- SLC44A4 (solute carrier family 44 member 4)
- DLX4 (distal-less homeobox 4)
- KLF1 (KLF transcription factor 1)
- GLUD2 (glutamate dehydrogenase 2)
- CCDC154 (coiled-coil domain containing 154)
- RPA4 (replication protein A4)
- ZNF319 (zinc finger protein 319)
- TBX10 (T-box transcription factor 10)
- DOK7 (docking protein 7)
- POTEJ (POTE ankyrin domain family member J)
- TMEM196 (transmembrane protein 196)
- CARD6 (caspase recruitment domain family member 6)
- ACSL5 (acyl-CoA synthetase long chain family member 5)
- HTR4 (5-hydroxytryptamine receptor 4)
- MAGEB17 (MAGE family member B17)
- VN1R1 (vomeronasal 1 receptor 1)
- GGTA1 (glycoprotein alpha-galactosyltransferase 1 (inactive))
- SHCBP1L (SHC binding and spindle associated 1 like)
- PVALEF (parvalbumin like EF-hand containing)
- IP6K3 (inositol hexakisphosphate kinase 3)
- CD28 (CD28 molecule)
- CATSPERT (catsper channel auxiliary subunit tau)
- B4GALNT1 (beta-1,4-N-acetyl-galactosaminyltransferase 1)
- OPTC (opticin)
- ADAMTSL4-AS2 (ADAMTSL4 antisense RNA 2)
- SLC22A14 (solute carrier family 22 member 14)
- TWIST1 (twist family bHLH transcription factor 1)
- BEAN1 (brain expressed associated with NEDD4 1)
- THTPA (thiamine triphosphatase)
- FGD2 (FYVE, RhoGEF and PH domain containing 2)
- CCDC27 (coiled-coil domain containing 27)
- SLC2A2 (solute carrier family 2 member 2)
- SH2D6 (SH2 domain containing 6)
- TECPR1 (tectonin beta-propeller repeat containing 1)
- SLC16A6 (solute carrier family 16 member 6)
- IDO2 (indoleamine 2,3-dioxygenase 2)
- LRRK2 (leucine rich repeat kinase 2)
- USP34 (ubiquitin specific peptidase 34)
- SLC16A9 (solute carrier family 16 member 9)
- NT5DC1 (5'-nucleotidase domain containing 1)
- CDK5RAP3 (CDK5 regulatory subunit associated protein 3)
- TRIM68 (tripartite motif containing 68)
- KIF7 (kinesin family member 7)
- RPL11 (ribosomal protein L11)
- SIPA1L1 (signal induced proliferation associated 1 like 1)
- VARS2 (valyl-tRNA synthetase 2, mitochondrial)
- ATP6V1F (ATPase H+ transporting V1 subunit F)
- ZNF491 (zinc finger protein 491)
- PYGM (glycogen phosphorylase, muscle associated)
- DENND6B (DENN domain containing 6B)
- RBMS3 (RNA binding motif single stranded interacting protein 3)
- FAM149B1 (family with sequence similarity 149 member B1)
- PHF20L1 (PHD finger protein 20 like 1)
- RPH3AL (rabphilin 3A like (without C2 domains))
- TMEM161B (transmembrane protein 161B)
- PAM (peptidylglycine alpha-amidating monooxygenase)
- TAF1B (TATA-box binding protein associated factor, RNA polymerase I subunit B)
- CFAP54 (cilia and flagella associated protein 54)
- HMGA1 (high mobility group AT-hook 1)
- MLST8 (MTOR associated protein MLST8)
- MRAS (muscle RAS oncogene homolog)
- TMEM221 (transmembrane protein 221)
- PGLYRP1 (peptidoglycan recognition protein 1)
- ATP5MGL (ATP synthase membrane subunit g like)
- ZNF540 (zinc finger protein 540)
- GUCY1B1 (guanylate cyclase 1 soluble subunit beta 1)
- TOX (thymocyte selection associated high mobility group box)
- CAV1 (caveolin 1)
- PPCDC (phosphopantothenoylcysteine decarboxylase)
- MCM3 (minichromosome maintenance complex component 3)
- SEC14L1 (SEC14 like lipid binding 1)
- NDUFB10 (NADH:ubiquinone oxidoreductase subunit B10)
- NAPB (NSF attachment protein beta)
- RBBP6 (RB binding protein 6, ubiquitin ligase)
- TRMT10C (tRNA methyltransferase 10C, mitochondrial RNase P subunit)
- NDUFA9 (NADH:ubiquinone oxidoreductase subunit A9)
- MINDY3 (MINDY lysine 48 deubiquitinase 3)
- CHL1 (cell adhesion molecule L1 like)
- CALR3 (calreticulin 3)
- MRAP2 (melanocortin 2 receptor accessory protein 2)
- CERS4 (ceramide synthase 4)
- PNRC2 (proline rich nuclear receptor coactivator 2)
- PYDC1 (pyrin domain containing 1)
- C1QTNF2 (C1q and TNF related 2)
- NR1D1 (nuclear receptor subfamily 1 group D member 1)
- PPDPF (pancreatic progenitor cell differentiation and proliferation factor)
- WBP2NL (WBP2 N-terminal like)
- NPIPA6 (nuclear pore complex interacting protein family, member A6)
- TGDS (TDP-glucose 4,6-dehydratase)
- ESYT3 (extended synaptotagmin 3)
- PPP1R1B (protein phosphatase 1 regulatory inhibitor subunit 1B)
- CHST13 (carbohydrate sulfotransferase 13)
- TSPO (translocator protein)
- KPNA3 (karyopherin subunit alpha 3)
- ATXN2 (ataxin 2)
- ST8SIA3 (ST8 alpha-N-acetyl-neuraminide alpha-2,8-sialyltransferase 3)
- ATP8B1 (ATPase phospholipid transporting 8B1)
- GUCA1A (guanylate cyclase activator 1A)
- IAH1 (isoamyl acetate hydrolyzing esterase 1 (putative))
- NECAB1 (N-terminal EF-hand calcium binding protein 1)
- XRCC3 (X-ray repair cross complementing 3)
- DALRD3 (DALR anticodon binding domain containing 3)
- PDCD4 (programmed cell death 4)
- CEP72 (centrosomal protein 72)
- ETV1 (ETS variant transcription factor 1)
- ZNF385D (zinc finger protein 385D)
- TSPYL2 (TSPY like 2)
- DCAF6 (DDB1 and CUL4 associated factor 6)
- PAXBP1 (PAX3 and PAX7 binding protein 1)
- ENTPD6 (ectonucleoside triphosphate diphosphohydrolase 6)
- JAKMIP3 (Janus kinase and microtubule interacting protein 3)
- OSTF1 (osteoclast stimulating factor 1)
- B4GAT1-DT (B4GAT1 divergent transcript)
- NUP205 (nucleoporin 205)
- SPRED1 (sprouty related EVH1 domain containing 1)
- CNOT6L (CCR4-NOT transcription complex subunit 6 like)
- METTL14 (methyltransferase 14, N6-adenosine-methyltransferase non-catalytic subunit)
